# Pol Slowdown Alpha-Amanitin Drb GSE153303 1

Organism: Homo sapiens
Source: Enrichr library RNAseq Automatic GEO Signatures Human
Set type: genes differentially expressed between conditions of a GEO RNA-seq study

Up-regulated or higher (250):
TNFAIP2, MAPRE2, FBXL18, FAM114A1, SMTN, OGDH, AC010547.9, PLK3, YWHAG, NYNRIN, ZNF530, LASP1, RBM15B, SLC38A12, TUBGCP4, TSC22D2, SAC3D1, PPM1D, FXR2, HLA-DOA, TNFRSF14, TUBA4A, MINDY1, PDE4A, SLC9A1,
RETREG3, CORO1A, SLC33A2, MEPCE, TRIM55, TMEM38A, GNL1, BORCS8-MEF2B, GCNA, PDPK1, SNCG, MEGF8, BRPF1, IRGQ, TST, RHBDD2, AKAP17A, LRRC41, CNN2, FSCN1, TNFRSF10B, SESN1, FRMD8, RP11-540D14.8, SYNM,
NAPA, MARCKSL1, ZMAT3, HSPA1A, TP53, POPDC1, CASP10, KLHL11, CCDC9B, DISP1, BRD2, MAP3K11, RBM4, HSPA1B, KHSRPP1, THAP10, TMEM132A, PDXP, CNTNAP1, SENP5, GATC, POLH, TIMM29, ELL, NXF1,
RPS6KA1, ZNF445, ACTN4, CDKN2D, SLC41A1, SLC12A4, TACC1, KATNB1, NUP62CL, NRARP, ZNF385A, ZFP41, ADGRE5, IKBKGP1, CACNA1G, GNA11, GALNT4, NPC1L1, ASPHD1, TOB1, ACOT2, SGCB, NOP9, TBX20, HAP1,
VASN, RC3H2, KIAA2013, APOL1, SCRIB, SDHA, MMRN2, QSOX2, GGA2, RPL7P38, CLPTM1, ELF4, RBM15, CDIPT, LSR, PLXNB2, PTGIR, RP11-432B6.3, FAM111A, RAB35, NHLH1, TMEM129, TTYH3, DNAI4, ACTN1,
CPSF1, BEND3P3, EPS8L2, RNASEL, NOTCH2, COQ10A, CHPF, MAD2L2, NEURL1B, IRF7, TOB2, PIP4K2C, LMBRD2, TNFRSF10D, AXL, NPTXR, LRP4, HIC2, LFNG, HOMEZ, LACC1, DYNLL2, IER5, ZNF106, DHFR,
CCDC92, CFD, EHBP1L1, APLF, COG1, ARHGEF18, E2F7, CRABP2, ILRUN, PLCD3, CCDC102B, CCP110, MGAT4B, PITPNM1, DMWD, LMF2, EPHA2, CHST11, DAPK3, B3GALT6, STK35, PLA2G12A, ZFP91-CNTF, NOCT, SDE2,
DNASE1, AL049829.1, NDRG1, OAS3, PNPLA2, MGRN1, FOXP4, PPP1R12C, MACF1, DNAJB4, RBM14, HSPA2, PPP1R18, GFY, TERF2, LIMK2, H3C6, CLN8, CIPC, SNRNP70, RP11-599B13.6, WIZ, ATP6AP1, ASF1B, GPC1,
MAD2L1BP, FDXR, C1QL4, UBFD1, POLR2A, FLRT1, SCAF4, PTGR1, NOTCH1, MICB, MARVELD1, CHPF2, RNF103-CHMP3, MCAM, AKAP8L, CYB561A3, SLC17A7, TUFT1, BCL9L, C6orf89, ZNF718, ZDBF2, EPN1, SLC35E1, TPRN,
MAP1S, FAM53C, CKB, PAIP2B, TSPAN11, KCTD14, CBX4, SBF1, FBXL17, PON1, FLNA, ABHD3, LMNA, ATG4D, MIB2, ATG2A, CNN1, ZRSR2P1, CDKN1A, ACER2, VASP, SGSH, C12orf57, SLFN5, PDLIM7

Down-regulated or lower (250):
ABRAXAS1, ADAMTS10, ADAMTS15, AFAP1, AFG3L1P, AGO4, AMIGO2, ANKMY1, ANKMY2, ANKRD20A1, AREG, ARHGAP18, ARHGAP19, ARRB1, ARRDC3, ASCC1, ATF4, ATXN10, BABAM2, BBS4, BDNF, BOD1, BTN3A1, BTN3A2, C2CD5,
CALB1, CAMKK1, CCBE1, CCDC78, CCL2, CCN1, CCN2, CD24, CDH4, CDK3, CDPF1, CDRT4, CENPH, CHKB-CPT1B, CHTOP, CLCF1, CLDN2, CLN6, CMTM3, COG3, COPG2, COXFA4L3, CPEB2, CPM, CPT1B,
CTC-432M15.3, CUTC, CXCL2, DACT2, DCAF16, DCAF4, DCBLD1, DCTN6, DDIT3, DDIT4, DDX39B, DHX34, DMXL1, DPH6, DUS2, EDN1, EEF1A1, EIF1, ENTPD5, EPB41L4A, ERCC6, ERMAP, F2R, FBXO36, FDXACB1,
FEZ2, FIZ1, FRA10AC1, FRMD4B, G2E3, GABRP, GCNT1, GFPT2, GJA1, GLI4, GLYCTK, GPRIN2, GSTZ1, GTF2H2C, GTF2H3, H2AC16, H2BC13, H2BC18, H2BC4, H3C12, H3C2, H4C1, H4C3, H4C4, H4C5,
H4C8, HACL1, HERPUD1, HHLA1, HINT3, HNRNPA1, HNRNPDL, HNRNPH1, HNRNPH3, HPGD, HSPA5, ID4, IER3, IFRD1, IFT88, IGFBP1, IGFBP4, IL6, IMPACT, INSIG1, INTS3, IQCB1, ITGA10, IVNS1ABP, JUN,
KAT5, KCNAB3, KLF6, LARP7, LGALS8, LIF, LOC102724560, LRRC75A, LRRK1, MAGOHB, MARCHF1, MARCKS, MED7, METTL4, METTL5, MLH1, MLLT10, MLPH, MROH6, NAPRT, NDC1, NR2E3, OARD1, PARN, PCDH9,
PEX7, PHTF1, PITPNC1, PRH1, PRKAG1, PSAT1, PTGS2, PTP4A1, PTX3, PXK, PYCR1, PYROXD1, RAB26, RAB4B, RABGAP1L, RABGGTB, RAD52, RASA1, RBMS3, RBMX, RGS2, RIMBP3B, RNASEK-C17orf49, RNFT1, RP5-1028K7.3,
RPL22L1, RUMY1, RUMY4, SAPCD1, SARS2, SBF2, SCAMP4, SERPINE1, SF3B3, SGK1, SIRPB1, SLC27A3, SLC38A2, SLC4A7, SMIM7, SNHG32, SNRNP48, SNRPA, SNX5, SOX2, SPAG7, SPG11, SPRY2, SRSF1, ST3GAL5,
STAG3L4, STAT1, STK11IP, SUPT20H, TADA2A, TAF1D, TARBP1, TARS2, TBC1D22A, TFPI2, TGIF1, THAP5, THBS1, TMBIM4, TMEM101, TMEM144, TMEM171, TMEM18, TMEM209, TMEM267, TMEM62, TMSB4X, TOP2A, TSC22D3, TSEN15,
TSPAN15, U2AF1L4, UBC, UBXN8, UNK, URGCP-MRPS24, VCAM1, VEZF1, VLDLR, VMP1, XBP1, YAF2, YEATS4, ZBED2, ZBED5, ZFAT, ZFP36L1, ZNF239, ZNF25, ZNF280D, ZNF414, ZNF469, ZNF586, ZNF692, ZRANB3

Study: GSE153303
